# BRD-A26002865_V4877_HA1E_6.0_h_10.0_um

Organism: Homo sapiens
Source: Harmonizome dataset LINCS L1000 CMAP Signatures of Differentially Expressed Genes for Small Molecules
Set type: small molecule perturbation
Association: gene-small molecule associations by differential expression of gene following small molecule perturbation
Measurement: gene expression by L1000 assay

Increased expression (153):
ALKBH1, CHST2, RDX, NFIL3, DDX10, CD44, TNFAIP3, PAXBP1, CDK17, SAV1, INTS6, RRP8, PDE4B, IRS2, LIMCH1, SCYL3, EGFR, UBR4, RGCC, DMTF1, MAPKAPK5, PRKRIP1, CCND2, PMAIP1, RRP12,
EGF, WEE1, TUFT1, JUNB, GOLGA8B, EIF2S1, RSRC2, EZH2, ZCCHC8, UBAP2, FOSL1, KHDRBS1, DDB2, PER1, RPL17, N4BP2L2, KCNJ16, TFAP2B, TIPARP, CDKN1A, SRSF7, NFKBIA, HLA-DQA1, IL1B, CDKN2AIP,
MPO, TXNL4B, ETS1, NCALD, NUP58, DUSP6, ING3, NR4A2, SFRP1, TSC22D2, PTPRM, CLDN10, TBP, LTF, PTBP2, RELB, EPHA4, RRAGD, NUDT4, GATA3, DDIT3, BTG3, AZU1, DHRS2, U2SURP,
IER5, THUMPD2, FOSB, SCGB2A2, ERBB4, BIRC2, KLF6, EIF2B2, SRRM2, YTHDC1, CHIC2, PPP1R15A, NAA16, TRA2A, CNOT4, FXYD2, ZNF410, GADD45A, BRD2, TAF1D, ZNF451, C21orf91, CRYBG3, EGR1, VCPKMT,
PLAU, HES1, DUSP1, HNRNPD, RAE1, TNFSF4, LIPG, CLK4, STAT1, PEG3, ARID4B, PDLIM5, TRMT13, SOX9, ZDHHC6, PAN2, PHLDA1, NAXD, GOLGA8A, EGR3, ATF3, SRSF11, LANCL2, CXCL8, DUSP5,
SNAPC1, CADM1, PAX8, JUN, 1060P11.3, DUSP10, CCNE2, EIF3D, IER2, TFAP2A, RPS6KA5, CSGALNACT1, EIF5, PBX3, LYST, FOS, SNHG32, ESRRG, CCNL1, DNMBP, KRT7, DUSP4, CDC7, EXOSC8, GOLGA4,
ITM2A, EGR2, NEAT1

Decreased expression (148):
KIF5B, DBN1, IRAK1, ACSL5, HOXA10, CSTB, CEACAM5, RABAC1, SERPINF1, GNPTAB, TPM4, HPGD, ZNF586, SPON2, CDIPT, LASP1, HSD17B11, ACTR2, DPYSL2, VAT1, NME4, ATP1B3, SMAGP, TMEM158, GNAL,
IFITM2, ARPC1B, PXDN, HNRNPR, PSD3, TNNT1, SDC1, SULT1A1, CLIC1, COL1A2, PLA2G2A, EMP2, CLIC5, ABHD2, RAB31, RAB40B, LGALS3BP, GLUL, CRABP2, PCYOX1, FZD7, EPHX1, ARL6IP5, CSRP1, FADS3,
CEMIP2, BNIP3L, KDELR3, SFN, PDE4DIP, MAP7, KANK2, NR2F6, B3GNT1, SDC2, INPP5A, PRR7, SELENBP1, PARP1, SLC16A3, TNS3, TKT, FAM171A1, HSPA1A, FABP5, RBPMS, ENO2, CTSZ, FCGRT, FHL1,
TXNDC15, DDAH2, AQP3, DSTN, MSRB2, PDIA6, HIGD2A, LIPA, PI3, ERBB2, TSKU, BLVRB, IGFBP6, NT5DC2, PRUNE2, TBC1D16, METTL9, TSPAN13, ANP32A, SORBS1, CLIC4, SORBS3, FKBP11, LOXL1, PITX1,
SEZ6L2, TMEM14A, MAT2A, IMPA2, PDLIM2, CTSB, DAG1, SLC39A14, CKAP4, CANT1, ADCY9, IFITM1, RNASE4, TPM2, CLCA4, OAT, ITGB1BP1, TLCD3A, MALL, CALD1, HIRA, HOMER2, GREM1, ABR, TFPI,
CHPT1, HMGB3, DOK4, LXN, ALDH3A2, TSEN34, CEACAM1, SPINK5, SEL1L3, PCK1, LOX, TNS1, F12, TNFRSF1A, MPZL1, PDGFD, CA12, BID, TIMP3, HSP90B1, MKNK2, PEG10, FCGBP
